Organism: Homo sapiens
Source: Harmonizome dataset LINCS L1000 CMAP Signatures of Differentially Expressed Genes for Small Molecules
Set type: small molecule perturbation
Association: gene-small molecule associations by differential expression of gene following small molecule perturbation
Measurement: gene expression by L1000 assay

Increased expression (65):
1060P11.3, ARG2, ASNS, BEX4, CA11, CAST, CBS, CCK, CCL4, CD9, CDK14, CHST1, CLC, COL6A3, CRKL, CSTA, DDIT4, DNAJB6, EDNRA, ERAP1, FCGBP, GABBR2, GPC3, GRB7, HBB,
HLA-DPA1, HSPA4, IFNAR1, IFRD2, IGFBP2, IGL, ISG20, LIMCH1, MEF2C, MMP1, MSLN, NCAM1, NEFL, NELL2, NGRN, NMU, NTRK2, NUPR1, OSBPL10, PCK2, PCLO, PHGDH, PIK3CA, PPOX, RGCC,
RNASE6, S100A8, SARS1, SCPEP1, SEMA3C, SH3BGRL, SLC38A1, SLC5A3, SOX11, TMSB15A, TRIB3, TRIM2, TSC22D3, VEGFA, ZFPM2

Decreased expression (43):
- ADAMTS1 (ADAM metallopeptidase with thrombospondin type 1 motif 1)
- AGR2 (anterior gradient 2, protein disulphide isomerase family member)
- AMACR (alpha-methylacyl-CoA racemase)
- ASRGL1 (asparaginase and isoaspartyl peptidase 1)
- BAG2 (BAG cochaperone 2)
- C2CD2 (C2 calcium dependent domain containing 2)
- CLDN1 (claudin 1)
- CLU (clusterin)
- COBL (cordon-bleu WH2 repeat protein)
- CRIP1 (cysteine rich protein 1)
- CSRP1 (cysteine and glycine rich protein 1)
- CXCL5 (C-X-C motif chemokine ligand 5)
- FABP5 (fatty acid binding protein 5)
- GPM6B (glycoprotein M6B)
- KCNJ15 (potassium inwardly rectifying channel subfamily J member 15)
- KLK11 (kallikrein related peptidase 11)
- LAMC1 (laminin subunit gamma 1)
- LAPTM4B (lysosomal protein transmembrane 4 beta)
- LSP1 (lymphocyte specific protein 1)
- MAP7 (microtubule associated protein 7)
- MGST2 (microsomal glutathione S-transferase 2)
- MSX1 (msh homeobox 1)
- PEBP1 (phosphatidylethanolamine binding protein 1)
- PLAC8 (placenta associated 8)
- QDPR (quinoid dihydropteridine reductase)
- RAB11FIP1 (RAB11 family interacting protein 1)
- RAI14 (retinoic acid induced 14)
- RGS2 (regulator of G protein signaling 2)
- RPL27A (ribosomal protein L27a)
- RPL37A (ribosomal protein L37a)
- RPL38 (ribosomal protein L38)
- RPS11 (ribosomal protein S11)
- SFN (stratifin)
- SLC27A2 (solute carrier family 27 member 2)
- SLC47A1 (solute carrier family 47 member 1)
- SNRPE (small nuclear ribonucleoprotein polypeptide E)
- SPOCK1 (SPARC (osteonectin), cwcv and kazal like domains proteoglycan 1)
- TARP (TCR gamma alternate reading frame protein)
- TESC (tescalcin)
- TGFBR2 (transforming growth factor beta receptor 2)
- TPSB2 (tryptase beta 2)
- USP48 (ubiquitin specific peptidase 48)
- YWHAE (tyrosine 3-monooxygenase/tryptophan 5-monooxygenase activation protein epsilon)

Set: BRD-A09828896_-666_A549_6.0_h_10.0_um
